Organism: Mus musculus
Source: Enrichr library RNAseq Automatic GEO Signatures Mouse
Set type: genes differentially expressed between conditions of a GEO RNA-seq study

Up-regulated or higher (250):
Eln, Laptm5, C1qa, Srxn1, Tnc, Gsta1, Hbegf, S1pr2, Oaf, Serpinb1a, Efhd2, Fn1, H2-Ab1, Pcolce, Cfl1, Thbs1, Nppa, Gask1b, Atf3, Bin1, Tuba1a, P3h1, Arhgef40, Pdpn, Flnc,
Fcgr2b, Emp1, Morf4l2, Col4a2, Mpeg1, Itga5, Itgb2, Cyb5r3, Synpo2l, Cttn, Ccl9, Zyx, Gdf15, Loxl2, Sfrp1, Lum, Lox, Adamts4, Nes, Mfap4, Sqstm1, Mthfd2, Nlrc3, Pmepa1, Smoc2,
Carhsp1, Fstl1, Tnfrsf1a, Acta1, C1qc, Nmrk2, Crlf1, Tuba1b, Col8a1, Ltbp2, Mvp, Stab1, Prelp, Phlda1, Col14a1, Fbn1, Ssc5d, Cd68, Rtn4, App, Litaf, Aebp1, Pfkp, Pdia4, Clu,
Clic1, Adcy7, Myo9b, Igfbp7, Timp2, Prg4, Pla1a, Dap, Meox1, Xirp2, Fndc1, Bgn, Map1a, Itga9, Fstl3, Aldh1a2, Fcrl2, Serpinf1, Ctsk, Tagln2, Tmem119, Clec4n, Arhgap45, Ace, Ftl1,
Anxa5, Csf1r, Lrrc59, Col5a2, Stt3a, Vim, C1qtnf6, Frzb, Ccn2, Mafb, Shroom3, S100a11, Emilin1, Prkar1a, Pea15a, Bmp1, Fcgr3, Col1a2, Svep1, Socs3, H2-Aa, Tgfb3, Olfml3, Col6a3, Anxa3,
Rpl3, Prmt2, Itgam, Pi16, Col16a1, Serpinh1, Sulf1, Sfrp2, Col1a1, Manf, Cd44, C4b, Mmp2, Mafk, Nckap1l, Ipo4, Actn1, Kctd11, Col15a1, Lyz2, Col6a1, Mrc2, Tmem176b, Prelid1, Map6,
Tspo, Star, Arl4c, Srpx2, Sbno2, Serpinb6a, Mxra8, Tgfb2, Ncam1, Adam8, P4hb, Eef1a1, Postn, Sparc, Cd14, Mmp14, Junb, Ecm1, Cilp, Il4ra, Cd74, Zfp697, Gm13889, Col6a2, Ccl22,
Fscn1, Rcan1, Tubb2a, Tnfrsf12a, Ccdc80, Lcp1, Pmp22, Edem1, Arpc1b, Fam114a1, Grn, Gpr153, Kdelr3, Gpm6b, Uck2, Trim47, Mllt11, Itgbl1, Otulin, C1qb, Aspn, Ltbp3, Mfap5, Ckap4, Niban2,
Lbp, Uchl1, Nbl1, C7, Islr, Cotl1, Lhfpl2, S100a6, Fbln2, Anxa2, Hspa1b, Vcan, Medag, Comp, Ankrd1, Pakap, Rhoc, Map1b, Blvrb, Adamtsl2, Col5a1, Ctss, Gpx1, Loxl1, Lgmn,
Ccn5, Ptprf, Sdf2l1, Esd, Ctsz, Dpysl3, Hmox1, Txnrd1, Nfkb2, B4galt5, Col4a1, Egr2, Adamts2, Serpina3n, Ptgis, Dbn1, Tgm2, Ctsb, Msn, Tubb2b, Pdia6, Loxl3, Mrc1, Col3a1, Timp1

Down-regulated or lower (250):
Cyyr1, Etl4, Acadsb, Rab12, Mims1, A530016L24Rik, Kcnj5, Atp5pf, Acad11, Ndufb4c, Etfa, Ppargc1a, Nr3c2, mt-Nd1, Adcy6, Pla2g12a, Auh, Wnk2, Tnfrsf19, Lifr, Adhfe1, Acat1, Meis2, Rpl3l, Hrc,
Dglucy, Tmem94, Idh2, Nnt, Acacb, Kcnj3, Trim7, Dcaf11, Kyat3, Hsdl2, Phyh, Kcnk3, Abhd5, Nampt, mt-Nd2, Ybx2, mt-Nd4l, Adamts7, Syt7, Abhd14b, Mlycd, Sec31b, Cmya5, mt-Atp8, Acox1,
Myzap, Txlnb, Mylk4, Tcea3, Cecr2, Gpr22, Smim19, Ivd, Kcnd2, Cpeb3, Whrn, Macrod1, Prickle1, Slc25a42, Penk, Rnf166, Srek1ip1, Dhtkd1, Asrgl1, Inmt, Cfap20dc, Acsl6, Ndufs6, Myh7b, Decr1,
mt-Nd6, Wipf3, Sucla2, Phkg1, mt-Nd5, Entpd5, Plxnb1, Rreb1, Slc25a20, Fkbp4, Gal3st3, Fyco1, Ubr2, Ppip5k2, Lrtm1, Slc40a1, Aqp7, Lrrc15, Agtr1a, Tcaim, Adgrf5, Suclg2, Ctnnal1, Fitm2, Mme,
Fdft1, Tspan13, Coq7, Tmem65, Hopx, Nipsnap2, Pptc7, Cox7c, Egln1, Acss1, Lrrc39, Nudt4, Abhd18, Ppm1l, Mmut, Scn4a, Lpl, D2hgdh, Hibadh, Acot1, Kiz, Bckdhb, Rpl15-ps6, Ndufb10, Efnb3,
Amd1, Jph1, Pxmp2, Tmem63b, Pde3a, Tmem143, Klhdc1, Tmod4, Tet1, Ppm1k, Grm1, Syde2, D3Ertd751e, Coq10a, Gramd1b, Slc26a10, Nadk2, Drc8, Ggnbp1, Asb14, Dnajc28, Ppl, Acot11, Rdm1, Slc2a4,
Kcnj8, Tacc2, Sdha, Ttc38, Aldh2, Ttll1, Tnfaip8, Pcnt, Mlxipl, Mccc2, Atp5mk, Cavin2, Cd300lg, P2ry1, Rnf207, Scn4b, Msrb2, Ndufa5, Esrrg, Pln, Gpt, Kcnv2, Mrpl3, Mpc2, Sod2,
Pcp4l1, Yipf7, Vldlr, Apbb1, Prdx5, Limd1, Clcn1, Myot, Mtus2, Atcay, Ces1d, Ift81, Kcnd3, Ech1, L2hgdh, Gmnn, Myh6, Dgat2, Dusp18, Kcnip2, Manba, Tbc1d16, Galm, Pitpnc1, Pdk2,
Selenbp1, Btnl9, Hadhb, Cdc37l1, Etfb, Etfdh, Dbt, Osbp2, Pink1, Aldh6a1, Isoc2a, Gab1, As3mt, Klhl23, Ky, Nsmaf, Cobll1, Coq9, Mitf, Rps6ka2, Rmnd1, Cyfip2, Prox1, Bcl7a, Ca14,
Cmtm8, Dele1, Abcc9, Tfb2m, Pdp2, Tbc1d4, Epha4, Gcdh, Aldh4a1, Lgals4, Acadm, Carnmt1, Ric8b, Thrb, Cmss1, Acad12, Eci1, Aldh5a1, Asb15, Aifm1, Wdtc1, Mtrnr2l7, Ldhb, Tppp, Magix

Gene set: Abhd5-Ko Aav9 Hdac4-Nt Aav9-Nt GSE135662 1
Study: GSE135662
